MCF7 MOTESANIB DIPHOSPHATE 10UM 24H
Homo sapiens, Enrichr library Sciplex Drug Perturbation Signatures 2025

Set type: genes differentially expressed after treatment with a drug or compound
Resource: https://jaspar.elixir.no/

Up-regulated or higher (498):
CLN6 DNAJC2 SCMH1 DOCK5 TPI1 FOXK2 NAA15 BACE2 NEDD9 SUGP2 TPD52L2 HSP90AA1 KMT2E GNA13 RPS14 MARVELD3 RPS21 SLC9A7 XPO4 HEATR6 BRWD1 DIAPH3 NUP107 RBM47 GPR160
DDX24 ZDHHC20 SPTBN1 PUS7 NAV1 VGLL4 RBM3 TXNRD1 CASK VKORC1L1 TNFRSF1A AGAP1 NLN UBA52 RPL34 NELFCD CYP1B1 WWC3 RBPMS FOXM1 RPS29 CEACAM6 SETD7 EPB41L1 RPS24
RRAS2 ADCY8 ASAP1 MSI2 PPP4R3A PPIB APP SMG1 BCL2L13 RMND5B CAPN8 LRP5 E2F3 CENPF PIP4K2A PSD3 PABPC1 MTREX ARFGEF3 WWP1 SMARCC1 ANKRD28 CLMN ANXA2 DYNC1H1
ATXN3 NDUFAF2 RPL3 MED13L CPT1A MLEC SCAP CYB561 TASOR2 RPS19 PAICS QSER1 RPL29 KRT80 EIF2S3 RPL18 RPSA OLA1 RYK KMT2C TNIK MAVS SLC39A11 ESRP1 IARS1
FGF13 CARMIL1 CD276 ACOXL IGSF1 NOP58 STC2 PRRC2C CAPNS1 CSDE1 RPL23A RBM15 ERBB4 EPS15L1 ITGA2 MREG CD24 FNBP4 MAP2K5 MANBA HSP90AB1 TUBA1C ABL2 RPS18 BAIAP2L1
ANAPC5 WTAP CENPB MBOAT7 TCOF1 CCT4 SELENOF ABI2 KRT81 CALM1 PTPRE XBP1 DOP1B SAMD12 BCL9L RBM6 RPS3 DFFA USP15 YLPM1 RPS5 UBB GTF2IRD1 JPT1 OSBPL8
PDIA6 SLC7A5 FHIT SEC11A TRIO LARP4 ZMIZ1 ELOVL6 RBMX NAP1L1 XRCC5 TBC1D8 KDELR1 TUFM MAP3K20 PPA1 SMARCA4 MYADM NOLC1 TTC3 RPL28 FLNA TBCA ATXN1 BICD1
RPS6 PPP6R3 MLPH STARD13 SELENOI ADNP EEF1D TUBD1 ZNRF1 RALGAPA2 PHB1 SLC3A2 PFDN4 RPLP0 RACK1 EIF4G3 CLDN4 FARP1 SPIRE1 TNPO3 RPLP2 RPL7A SCRN1 ABAT RUNX1
CCNY ABCC1 SDK1 MRTO4 WDR43 RPS7 SH3RF1 EEF2 NQO1 POU2F1 FNDC3B TRAF3 RPL11 GPD2 RAB5A RPL6 REEP3 HNRNPF CERCAM WDR70 IPO7 ZFR PTPN11 LRP8 ATL2
CABLES1 RPL7L1 ADCY5 PRPF38B RAB7A NOL11 ERMP1 ST3GAL1 MAP3K1 TSPAN15 LAD1 YME1L1 RAD51B ARPC2 BCAS4 ABHD2 RPS17 STK39 THADA SERPINA3 GSE1 IER5L GTF3C1 DTNA SNRPB
LMTK2 ATG10 GLDN FMNL2 IMMP2L RNF213 RPL37A NUFIP2 RPS27 GATAD2B MBNL1 HERC1 ZNF804B EIF3A LGALS3 PRRC2B GLG1 NTMT1 CAMKMT CBFA2T3 ATP9A KIF5B BAZ1A EXOC4 RPS2
RPL30 CHEK2 PPARG POLR1A AHCYL2 NONO MORF4L1 DDX56 EXT1 TACSTD2 RAD23A S100A11 SMC3 ACTG1 JARID2 SPRED2 CCDC85C ZNRF3 PTPRK RPS23 TUBA1B FASN MRPL13 SPATS2L SCD
HM13 EIF3B SMYD3 PLEKHA7 CRTC1 IER3 AKAP1 AREG METTL2A XPO6 TUBB TANC2 HUWE1 ATP2C1 RPL23 INPP4B DCTPP1 SIPA1L2 ATF7IP2 PSPC1 GLO1 G2E3 EEF1A2 PTK2 RAD23B
RPLP1 AOPEP RPL4 MACC1 REPS1 STRBP DUSP4 DIAPH1 WWC1 RPL13A UBL4A VMP1 L2HGDH STX8 CNKSR3 USP3 EEF1B2 MUSK ABCC3 THRAP3 MAPKAP1 TSC22D2 CDYL2 ANKRD17 ITGB6
NFE2L2 MACROH2A1 RPS9 THOC2 CUEDC1 ERRFI1 MTDH SERBP1 PDIA4 PACS1 NUP210 UBE4A SMAD3 ZRANB2 ASCC3 PHB2 MDM2 DIP2B R3HDM1 SCAPER NAA50 DNMBP SMURF1 CBX5 FBXW7
HACD3 PUM3 PRXL2A SLC16A7 STT3B CELF1 DDX18 RRP1B CA12 NT5C2 TCF25 KRT18 PAWR NR6A1 TSEN2 BCAS3 DNAJC5 CLTB SETD2 PFN1 RPL12 LRIF1 KPNA6 PEAK1 TRIR
NRP1 FUT8 LRPPRC SOX4 ZNF609 BMPR1B WWOX WDR59 CUL2 INSR SYT12 BCAP31 STAU1 GINM1 LGALS3BP SYTL2 RPL27 ZNF367 PITPNM2 RPL9 SMURF2 ZKSCAN1 SET RPS6KB1 GALNT15
MYO5A NT5C3A EEIG1 ENO1 IGF1R TIAM1 PDS5A DMWD RBFOX2 APBB2 SIL1 MB21D2 RCC1 METTL8 ERC2 TRIM37 MEIS1 UGCG FBXO42 RNPS1 TFF1 POTEF PRKCA PRKDC CD47
FBXO11 PRAG1 GRSF1 HSPD1 NOC2L HS6ST3 CFAP97D1 PLCB1 HMGA1 AAK1 GNA14 RPS8 PBX1 VHL SYT10 TRAP1 DUT N4BP3 DDI2 RPS4X MYO1B TBC1D5 PFKP ELF3 LRCH1
CCND1 FANCI CNOT10 DHCR24 RAPGEF2 ACBD6 CLDN7 MEF2A ZFP36L1 LATS1 FUS RNF223 OGA ARHGAP12 KDM1A SLC25A24 RAD51C MRPS18B DNAJC11 BRI3BP KMT2A LPP CCDC88C

Down-regulated or lower (498):
ABCA12, ABCA5, ABCC5, ACTN4, ADAMTS19, ADCY1, ADGRG6, ADIPOR2, AFF1, AFF4, AGR2, AHNAK, AK1, AKAP13, AKAP9, ALCAM, ALMS1, AMFR, AMZ1, ANK3, ANKRD50, ANKS1B, AP1G1, AP2S1, APOD,
APPBP2, APRT, ARF4, ARHGAP24, ARHGAP35, ARID1B, ARID2, ARID5B, ARL15, ARMC9, ASH1L, ASTN2, ATAD2, ATAD2B, ATOSA, ATP1A4, ATP2A3, ATP6AP1, ATXN7, B4GALT1, BACE1, BAG1, BAG3, BASP1, BCAS1,
BCL2, BIRC6, BMP7, BMPR2, BPTF, BRCC3, BRD10, BRD4, BRIP1, BTBD7, BTBD9, BTG1, CA2, CACNG4, CADM1, CALCR, CAMSAP2, CAPZB, CAV1, CCDC159, CCDC170, CCDC7, CCSER1, CCT7, CD151,
CD59, CD9, CDH18, CDK19, CDK4, CDK5RAP2, CDK6, CELSR1, CENPN, CENPP, CEP112, CEP15, CEP350, CFAP161, CHLSN, CHURC1, CLEC16A, CLIC4, CMC2, CNOT2, COBLL1, COL5A1, COMMD1, COMMD10, COPS6,
CPA6, CPLANE1, CPNE3, CREBBP, CRIP2, CSNK1A1, CTNNA3, CTNND2, CXCL12, DAAM1, DARS1, DCDC2, DENND1A, DENND1B, DEPTOR, DHCR7, DHRS7B, DLG5, DNAJC1, DSCAM, DSPP, EEA1, EIF2AK2, EIF2AK3, EIF2S1,
ELAPOR1, ELK4, ELOF1, ELOVL2, ELP2, EML5, EMP2, ENOSF1, ENOX2, EPB41L5, EPHA6, EPHA7, EPN2, ERBB3, ERP44, ESR1, ESYT1, EVI5, EVL, EXOC6B, EZR, FAF2, FAM168A, FAM234A, FBP1,
FBXL17, FDFT1, FGF12, FHIP1A, FLNB, FMN1, FREM2, FRS2, FRYL, FZR1, GALNT6, GALNTL6, GAN, GANAB, GAPDH, GATA3, GFRA1, GLCCI1, GLRA3, GLYR1, GNA12, GNAS, GNGT1, GOLGA2, GOLGA4,
GPATCH2, GPATCH8, GPC6, GPR137C, GREB1, GRHL2, GRN, GSK3B, GSN, H1-10, H2BC5, H3-3B, H4C8, HACD2, HDLBP, HECTD1, HECW2, HERC4, HERC6, HID1, HIF1A, HLCS, HMCN1, HP1BP3, HS3ST3A1,
HS6ST1, HSPB1, IDH2, IDI1, IFI27, IFI6, IFNAR1, IGFBP5, INSIG1, ITGB4, ITPR2, ITPRID2, JAK1, JAK2, JMJD1C, KANTR, KCTD3, KDELR2, KDM2A, KDM2B, KDM5B, KIAA0319L, KIF13A, KIF16B, KIF21A,
KLHL20, KRT19, KRT8, KYNU, LARGE1, LCORL, LDLR, LDOC1, LGALS12, LLGL2, LMBR1, LMNA, LMNB2, LNPEP, LOC112694756, LRBA, LRCH3, LRP1B, LRRC1, LURAP1L, LYPD6B, MACF1, MACROD2, MALRD1, MAN1A2,
MAP3K2, MAPK3, MARCHF5, MAST4, MBTPS1, MCCC2, MECP2, MEGF9, MFSD12, MGA, MGAT5, MICAL3, MORF4L2, MTCL2, MYBL1, MYCBP2, MYO16, MYO5C, MYO6, MYOF, NAALADL2, NAP1L4, NBEAL1, NCAM2, NCKAP5,
NCOA1, NCOA2, NCOR1, NDUFA13, NEBL, NECTIN2, NFAT5, NHERF1, NLK, NOS1AP, NPAS3, NPLOC4, NPNT, NRCAM, NRG3, NSD1, NSD2, NUCKS1, NUP160, NXNL2, OSBPL10, OSBPL1A, OSBPL2, P4HB, PAFAH1B1,
PARD6B, PARN, PBX3, PCCA, PCLO, PDS5B, PDXK, PER2, PERP, PGR, PIEZO1, PIGL, PIK3C2A, PIK3R1, PJA2, PKIB, PKM, PLCB4, PLEC, PLEKHA6, PLXDC2, PLXNA3, PLXNA4, PMEPA1, POLR2A,
POLR2L, PPDPF, PPM1D, PPP1CA, PPP1R13B, PPP2R5A, PPP2R5C, PPP2R5E, PPP3CA, PREX1, PRICKLE2, PRKAG2, PRKCE, PRKG1, PRLR, PRMT2, PSMA3, PSMD2, PTGES2, PTMS, PTPN14, PTPRG, PXMP2, QPCTL, RAB10,
RAB21, RAB31, RAB3D, RABEP1, RABGAP1, RABGAP1L, RALGAPA1, RALGPS1, RAP1GDS1, RASGEF1B, RASSF8, RB1, RBL2, RBM4, RDX, RERE, RGS12, RGS6, RHOBTB3, RMND1, RNF115, RNF24, RNF43, RPS20, RTF2,
RTN4, RXRA, S100A10, SACK1B, SCAMP2, SCARB2, SCD5, SCUBE2, SEMA3C, SETD5, SETX, SFXN2, SGCG, SGMS1, SH3BGRL, SH3BP5, SIAH2, SLC12A2, SLC19A2, SLC24A3, SLC25A1, SLC25A25, SLC38A1, SLC39A6, SLC4A10,
SLC6A14, SLC7A2, SLC9A2, SMARCA2, SMIM14, SNED1, SNX24, SNX29, SPATS2, SPIDR, SPOP, SPOPL, SPPL2A, SPTAN1, SRGAP1, SRPK2, SRSF4, SSBP2, SSR1, ST6GALNAC2, STARD10, STAT1, STAT3, STK24, STX12,
STX16, STX5, STXBP1, SUCO, SULF2, SYCP2, SYNE2, SYNGR2, SYT1, SZRD1, TAC4, TAMM41, TAOK3, TASP1, TBC1D9, TCF7L1, TENM3, TET2, TEX14, TFAP2C, THEM6, THSD4, TIAL1, TIMP3, TLE1,
TM7SF2, TMCC1, TMED10, TMED8, TMEM164, TMEM205, TMEM64, TNRC18, TOM1L2, TOP6BL, TPM1, TPM4, TRERF1, TRIM24, TRIM33, TRPS1, TSC22D1, TSPAN13, TUBB4B, TULP4, TXNIP, UBE2B, UBE2E2, UBE2G1, UBR5,
UBTF, UHMK1, URM1, USP11, USP34, UVRAG, VAV2, VCL, VPS13B, VTI1A, WDR81, XPR1, YAP1, YWHAZ, ZBTB35, ZC3H14, ZFYVE16, ZMYM2, ZMYND8, ZNF33A, ZNF652, ZNFX1, ZNRF2
